Gene set: 2-Amino-4-Nitrophenol-625 mg/kg in CMC-Rat-Kidney-5d
Species: Rattus norvegicus
Database: Enrichr library DrugMatrix
Set type: genes differentially expressed in rat or human cells and tissues after a compound
Resource: https://ntp.niehs.nih.gov/drugmatrix/

Up-regulated or higher (317):
Calm2, Fhl2, Ap2m1, Spp1, Lad1, Tpt1, Selenow, Aadat, Rpl12, Glul, Plec, Tcp1, Tsen34, Dus1l, Ivns1abp, Nupr1, Tubb4b, Tmem205, Mob1a, Rpsa, Prc1, Eef1g, Mag, Mgp, Nid2,
Psme1, Copz1, Vim, Gatm, Prelid1, Sec11a, Stat3, Psmg1, Nap1l4, Slc34a2, Id3, Hcfc1r1, Mrps12, Pcolce, Usp5, Cxxc5, Hspa8, Kmt2b, Adss2, Stmn1, Gpnmb, Slco2b1, Anxa1, Rps10, Hao2,
Col5a1, Cntf, Ostf1, Gars1, Cavin3, Ypel3, Klc4, Ube2j2, Nap1l1, Tmem176a, Srsf5, Ttyh3, Tagln2, Rhog, Kcna2, Clcn1, Ldha, Septin9, Rnps1, Txn1, Dynll1, Rps19, Tmed9, Tgoln2, Tspan3,
Hmgn3, Prpsap2, Anxa5, Shisa5, Nqo1, Tspan8, Eva1b, Sulf2, Hnrnpa1, Apoe, Rraga, Rpl29, Ldhb, LOC685548, Cx3cl1, Nr0b2, Puf60, Cryab, Ece1, Prodh2, Gstt3, Tns1, Ywhah, Npm1, G0s2,
Akr7a3, Ptpn13, Akr1b1, Atp5mc2, Tmem50a, Isyna1, Hnrnpk, Lrpap1, Mat2b, Kdelr1, Itpa, Ppp2r1b, Cdkn1c, Sostdc1, Gclc, Agrn, C1qbp, Psmb3, Rpl32, Itgb1, Wdr83os, Cd2bp2, Fkbp1a, Col18a1, Esd,
Slc22a12, Hdac1, Cuta, Lamp1, Rps6, Tln1, Myadm, RT1-Da, Gabarap, Ninj1, Prdx2, Ppp1r18, Eif3g, Eef1b2, Gstm1, Cltc, Pcbp1, Plau, Med25, Myh9, Rheb, Ccl6, Sert1, Tceal9, Rps15,
Tubb5, Hnrnpm, Acaa1b, Bgn, Snw1, Gpx2, Mrfap1, Glb1, RGD1564906, Dusp7, C1qa, Phlda3, Mif, Cdipt, Wls, Gnpnat1, Clec4a3, Cd53, Slc38a2, Stradb, Tagln, Banf1, Cyb5a, Cd74, Ndufb11,
Pyroxd2, Ybx1, Wdr1, Lypla2, Csrp1, Snrpel1, Ephx2, Prdx1, C17h6orf62-ps1, Clic2, Pttg1ip, Lgals3bp, Rbm39, Arhgdib, Npc2, RGD1561181, Lgals3, Sypl1, Cyp4a8, Uqcrh, Taldo1, Comt, Ctsl, Nipsnap1, C1qc,
Nedd4, Tmed2, Cldn7, Rbbp7, Acsl4, Rbpms2, Clcnka, Itm2c, Loxl1, Cr1l, Plpp2, Hpgd, Rnpep, Psma4, Ndufa3, Rpl39, LOC120102456, Arrdc1, Rtl8a, Spon1, Snn, Psma1, Folr1, Havcr1, Trim28,
Cp, Pecr, Eif3h, Atp5mc3, Prr13, Cdkn2c, G6pd, Ctsd, Ctss, Nus1, Mpp1, Cfl1, Rarres2, Rps17, Ptgr1, Ugdh, Capg, Gstp1, UGT1A6, Rpl10a, Lamp2, Nme3, Kmt5a, Adamts1, Dcn,
Clu, Col6a3, Epcam, Ccdc80, Nit1, Fxyd2, Rab11a, Armc10, Rps8, P4hb, Wbp2, Dstn, Lyz2, Slc6a18, Tmbim6, Wsb2, Btbd2, Col4a1, Col4a5, Sh3bgrl3, Ppp2cb, Calm3, Agxt2, Cnot8, Arid2,
Tyrobp, Smpd1, Pts, Rhoa, Cdv3l1, Hmgn1, Maf1, C1qb, Ephx1, Tmed10, Septin4, Oxa1l, Sumo3, Rps3a, Lcn2, Akr1b15, Pnp, Tle5, Rps11, Ltbp4, Sptbn1, Rpl10, Sparc, Rack1, Sf3b2,
Adam15, Thada, Araf, Selenop, Emc10, Grn, Rnf10, Rnaset2, Col6a1, Cxcl12, Tpm4, Glmp, Park7, Cdc42, Fbln5, Pacc1, Rpl23

Down-regulated or lower (283):
Acaa2, Acad8, Acadm, Acadvl, Acox1, Acsm2, Acss2, Acta2, Acy1, Adi1, Adora3, Adtrp, Ahcy, Akr1a1, Alas2, Aldh3a2, Ankrd13c, Anpep, Apcs, Apoo, Arpin, Aspa, Aspg, Atp5f1a, Atp5f1c,
Atp5f1d, Atp5mc1, Atp5mf, Atp5po, Atp6v1c1, Atrnl1, Bckdhb, Bckdk, Bdh2, Bkgd, Bmal1, Bola1, Btg2, Bzw1, C18h18orf32, Capn15, Ccn2, Cdc50a, Cdk11bl1, Cdo1, Cela1, Cept1, Ces1e, Chchd3, Chd1l,
Clk4, Cltrn, Cmbl, Cndp1, Cops2, Cops4, Cops9, Cox14, Cox5a, Cox7b, Cpeb4, Crym, Ctsh, Cycs, Dao, Dcxr, Ddc, Decr1, Defb1, Depp1, Derl1, Dhrs11, Dhtkd1, Dio1, Dmgdh,
Dpp4, Dpp7, Dram2, Echdc1, Echdc2, Echs1, Eci3, Eef2, Ehhadh, Eif5, Erlin1, Espn, Fahd2a, Fam120a, Fbp1, Flna, Fmc1, Fmo1, Fn3k, Ftcd, Fth1, Fuom, Furin, G6pc1, Gadd45a,
Gbe1, Gc, Ggh, Ghdc, Gldc, Glod5, Gng13, Gpm6a, Gprc5c, Gpx3, Grhpr, Grpel1, Gsta2, Gucy1b2, H1f0, Haao, Hacl1, Hadhb, Hbs1l, Herpud1, Hibadh, HIST1H4B, Hnmt, Hrg, Hspa4,
Hspa5, Hspe1, Htra1, Iah1, Ibsp, Idh3g, Igfbp3, Immt, Inhbe, Inmt, Irf2bpl, Ivd, Jun, Khk, Kiaa1191, Krt7, Lactb2, Lage3, Lamtor1, Lamtor2, Ldhd, Lgalsl, Lias, Lmcd1, LOC103690178,
LOC302085, LOC494529, LOC690109, Lrp2, Lypla1, Macrod1, Maf, Map4k3, Mdh1, Mdh2, Mogs, Mpc1, Mpst, Mrpl28, Mrps23, Mrps33, Mrps7, Msrb1, Mtarc2, Nat8f3, Ncbp1, Ndrg1, Ndufa5, Ndufb8, Ndufv2,
Nedd8, Nit2, Nlgn2, Nlrp6, Nme2, Nrep, Nt5e, Odc1, Os9, Osgin1, Pabir1, Pah, Pccb, Pck1, Pdia3, Per1, Pfdn5, Pgcka1, Pgk1, Phpt1, Pitpnb, Pklr, Plpp3, Pnrc1, Pop5,
Popdc2, Ppfia4, Ppp1cb, Ppp1r1a, Ppp1r1b, Proc, Prph, Psat1, Psmb7, Psph, Ptgds, Pth2r, PTHR1, Purb, Pxmp2, Pxmp4, Rab17, Rab29, Ranbp1, Rbis, Rbp1, Rdh16, Ren, RGD1565157, Rida,
Rin2, Rnf7, Rpl6, S100a1, Samm50, Sar1b, Sccpdh, Scnm1, Sephs2, Serp1, Sfrp2, Slc16a1, Slc17a5, Slc19a1, Slc22a1, Slc22a2, Slc25a25, Slc25a30, Slc37a4, Slc39a8, Slc3a1, Slc45a3, Slc4a4, Slc7a12, Slco1a1,
Sod1, Spp2, Sptlc1, Srrm2, Stt3b, Sult1a1, Tatdn2, Tbca, Tff3, Thnsl2, Timm10, Tmem14c, Tmem183a, Tmem252, Tmem256, Tmlhe, Trir, Tsc22d1, Tsc22d3, Tsku, Tst, Txndc15, Uap1l1, Ucp1, Umod,
Upb1, Uqcrc2, Vegfa, Vps29, Vps51, Xylb, Zfp354a, Zfp36
